LY-2584702 (tosylate salt)_HT-29
Homo sapiens, Harmonizome dataset Tahoe Therapeutics Tahoe 100M Perturbation Atlas

LY-2584702 (tosylate salt) perturbation in HT-29 cell line (Tahoe Therapeutics)

Set type: drug perturbation
Association: gene-drug perturbation associations by differential expression of gene following drug perturbation
Measurement: gene expression by RNA-seq

Increased expression (100):
FTL, LMO7, PABPC1, GAPDH, LOC102724023, EXT1, ATXN1, TNFRSF21, SMAD3, RPL23, TJP1, EIF3H, SERPINA1, PDZD8, LDHA, NTN4, SLC12A2, TXNRD1, EPS8, RPL21, NFE2L2, RPS6, PTPRK, TIPARP, S100A10,
HSP90AA1, RPS3, RPL27A, PRRC2C, UBC, PELI1, EIF1, RPL18, KLF5, CYP1B1, DST, HSPD1, NSMCE2, RPLP0, RPS8, B2M, TMEM123, SPATS2L, RPS5, ANKRD12, EPCAM, IGF2BP2, NEDD4L, ARHGEF12, PITPNC1,
RPL8, HSP90AB1, DSCAM, MACC1, PDLIM5, EREG, FOXP1, KRT18, ERRFI1, CD2AP, GOLGA4, GCLC, JMJD1C, DPP4, NCEH1, KMT2C, ROCK2, PGK1, TPI1, PTK2, TMC5, ARHGAP29, RACK1, KLF6, ABTB2,
MBNL1, EIF4G2, MLLT3, HNRNPA1, TAX1BP1, LYZ, DCBLD2, PPP1R15A, NIPBL, ATP1B1, AKAP13, TMEM65, DSTN, AFF1, EXPH5, ARHGAP32, PLK2, SPTBN1, ANKRD17, RAD21, PRKN, ERBIN, ARHGAP42, YWHAB, LURAP1L

Decreased expression (100):
CD55 LAMA4 SLC45A4 HSPA5 ITPKC NECTIN2 CYP3A5 SEMA4B SCD ACTN4 AHNAK RPS29 TMSB10 BAIAP2L1 PLAUR NDRG1 ADARB1 KRT20 FRY VIM EGR1 GSN RPL36 TNFRSF10B RPL38
RPLP2 HSP90B1 RPL36A S100P DUSP5 MT2A ST14 MCL1 ACACA ZFP36 EZR LSR NPC1 MAML2 PTPRH FOS JUP MMP7 ANXA2 RBM39 RDH13 TPT1 HMGCS1 PRELID2 ID1
SDC4 ASNS PLEC CAPN8 PCED1B AGR2 PI3 RAB2A HM13 KCNK6 CEACAM6 PDIA4 MUC5AC RPS10 HERPUD1 DDIT3 LDLR NAALADL2 ISG15 PPL INSIG1 NPSR1 CHD9 RIPK1 PPARD
SQSTM1 VASP EPS8L2 ADD1 KDM5B CEP95 ZMIZ1 NIBAN2 ABHD12 S100A11 EPHA2 RPL37A RPL36AL KDM4B WASF2 HLA-B SNTB1 NSD2 ZBTB35 RPS27A ADIPOR2 ARF4 POLR2A RAD51B SEMA4A
